Gene set: LJP005 MCF7 3H-pelitinib-10
Species: Homo sapiens
Database: Enrichr library LINCS L1000 Chem Pert
Set type: genes differentially expressed after treatment with a drug or compound
Resource: https://clue.io/

Up-regulated or higher (50):
ANXA6, BIRC3, C2CD2, CASP1, CENPE, CHN1, CHST15, CIT, CLU, CXCL5, DDIT4, DNAJB1, FSCN1, GUCY1B1, HMGCR, HMGCS1, HMOX1, HSPA6, ICAM1, IER5, IGF2BP2, LDLR, LOC100505650, MCTP1, MSMO1,
NFKBIA, NPR3, NPY1R, PELI1, PHLDA1, PLK1, PRKAR2B, PRKCB, PROM1, RAMP1, RELB, S100A9, SLC25A14, SLC7A11, SRC, SYT1, TARBP1, TIAM1, TLR2, TMEM45A, TNFAIP2, TNFAIP3, TNFAIP6, VCAM1, XIST

Down-regulated or lower (71):
LBH LAMB1 SPP1 HEG1 NRIP1 GBE1 ESD IGF1 PTGIS PCP4 FAP GNAI1 ADRB2 DSP COL15A1 HLA-C LUM GPC3 SEMA3C BCL11A CD24 LRIG1 NEBL LYPLA1 RGS5
SGK1 JCHAIN COL6A3 FZD6 VAT1 GNAS SLIT2 IL6 TGM2 DST GPX3 GPNMB MARCKSL1 ITGA6 MRPL15 GDF15 ADM NARS2 APLP2 RRAGD PLOD2 PTGDS SATB1 VLDLR IRS2
GJA1 SMAD7 IFI16 CILP FAS ATF5 CADM1 RPIA CHI3L1 LYZ ITM2A PTPRC HACD1 POSTN TIMP3 FOS MAF POLR2L GGH CD74 SELENOP
